Organism: Mus musculus
Source: Enrichr library TF-LOF Expression from GEO (part 2 of 2)
Set type: genes differentially expressed after knockdown, knockout, mutation or overexpression of the named gene
Resource: http://www.ncbi.nlm.nih.gov/geo/

Up-regulated or higher, continued:
Prps1l3, Col4a1, Nkain1, BB458874, Hirip3, Rab1b, Nars1, Xk, Dram2, Zfp955b, Blvra, AW209491, Zfp385a, Sox12, Atp6v1c1, Dennd11, Cnot4, Praf2, Mrpl34, Nae1, Pcmt1, Prkd2, Pkd2, Ankrd37, Pbk, Sardh,
Clec4n, Trim27, Col4a5, BB622498, Lonp2, Cbx3, Robo3, Proser1, Zkscan1, Tigd2, Fer, Gp1ba, Tanc2, Atp2c1, Nt5e, Rhoq, Mrpl19, Ikbkg, Zfp711, Stk38l, Polr3e, Tcof1, Gng2, Marchf8, Kbtbd2,
Gigyf1, Trim69, Zfp697, Rbm45, Nus1, Khk, Mfsd11, Ndufc2, Otulin, Zdhhc9, Abhd15, Wdr3, Rida, BB182297, Ywhaq, Srbd1, Hectd1, Fam174b, Eif4g3, Hycc1, Hsd3b7, Bcl2l2, Gypa, Stk16, Kcmf1,
Mms22l, Myl9, Hbb-y, Mycbp2, Snrnp48, Map2k6, Ccnb1ip1, Rp9, Pmaip1, D2Ertd112e, Gspt1, 4930408O17Rik, Csrp1, Sephs1, Acsl3, Zswim8, Mrpl12, Rpl31, Got1l1, Ing5, Abca3, Zfp655, Dennd2d, AA020017, Ssb,
BE686339, Rhog, Smad3, Stmn1, Slc25a24, Cdk1, Ttc13, Klhl5, Csnk1a1, Slc22a23, Cinp, Mcpt4, Ccnjl, Dusp14, Gbx2, Mrpl43, Anxa2, Gemin6, Utp14a, Riok3, AI930204, Arhgap23, Dnpep, D2Ertd295e, Rabac1,
Tfam, Blmh, Pgrmc2, 1700071A11Rik, Snap23, Aebp2, Serpinb6a, Mast2, Pgm2l1, Pop5, Slc35f5, Gm4432, BG066962, Cd36, Scarb1, Fnip1, Eif3c, Tmem9b, Pml, Emc6, Rpp40, Rab11fip5, AV264369, AV375160, Bach1, Cyfip1,
BM119516, Immt, Rtn4ip1, Tbxa2r, Ints13, Knop1, Eef1akmt2, Ajap1, Trir, Cln6, Rasa2, BB636266, Nphs1os, Atxn7l3, Cxcl11, Kat2b, BB765875, Nedd4l, Colec12, Hjurp, BM229163, Lmna, BG230349, 2900018N21Rik, Fyn,
Hnrnpa0, Twf2, Katnip, Etfbkmt, Afdn, Clpb, Ms4a6b, Lpl, Ctso, Nusap1, Map4k3, Trf, Ptpn18, BM207264, Hmgn3, Srrm2, Prpf8, BF714941, Ccl4, Bend3, Znhit6, 1500011B03Rik, AI504618, Yae1d1, Kdm2a,
Ccnt2, Sec61a1, Rps6ka5, AB124611, Mcmbp, Sparc, Limd2, Ubn1, Fpgs, Alkbh4, Usp11, Cpe, Tpx2, Tifab, Jmjd1c, Igfbp7, Rgs10, Bcl10, Gpr180, Relch, Sema4b, Pabpn1, Dcun1d2, Hpf1, Vav1,
Meis1, Mical2, Eif1ad, Npas4, Retreg1, Ift27, F2rl3, Lats1, Magt1, Clec10a, Edc4, Hbb-b2, Pus7, Gpi1, Aldh2, Sdf2l1, Nop16, Itpr1, Lcp1, Cntrl, Plk4, Malt1, Emc7, Eif1, Rbmx,
Hspa1a, Pdap1, Ctu1, Zzef1, Rell1, Aars1, 5730433N10Rik, E130308A19Rik, BM222431, Flii, Slc35a2, Adamtsl5, Dock8, Wdr74, Tmem209, Mtcp1, Strn, Arhgef2, Gm16409, Tnfsf14, M6pr, Ankrd50, Rraga, Rps15a, Htatsf1,
Kdm1a, Nynrin, Eny2, AI503316, Gmds, Atox1, Dhcr24, 1700009N14Rik, Vsir, Sox6, Selenok, Eif2s1, Rhbdf2, Fbxo30, Kat14, Ube2h, Ptpra, Sap30, Fkbp1a, Stat5b, Efcab7, Gata1, Cdca5, Trgv3, Tspan2,
AI843166, Il3ra, Coro7, 6030458E02Rik, Actn4, Cnr2, Abhd16a, Wac, Nfatc3, Sema7a, Aco1, Hacd1, Timm8a1, AI607873, Apoe, Armc6, Rilpl1, Slc2a3, Wnt6, Slmap, Nsun4, Slc30a7, Rnaseh2c, Rab36, Snx6,
Id3, Rasal3, Dnaja3, BB534298, Iqschfp, Twsg1, Eef1d, C330018D20Rik, Sirpa, C81257, Eya2, Syn1, Cd28, Clec14a, Twnk, Orai2, Ufm1, Npcd, Ccm2, Ppib, Atg9a, Mdga1, Rab21, Il6, Tcp11l2,
Cox6b2, Camsap1, BB089595, Dusp11, Snw1, Unc119, Zfp280c, Rpl14, 1435872_AT, Ccl6, Tfcp2, Serpinb6b, Ppa1, BB041057, Oxa1l, Hmbs, AW551720, Tnfaip8, Ppil2, Rbm25, Hsph1, Dapk1, Ccdc28a, Mef2d, Ankrd16,
Map3k5, Dctpp1, BB053882, Srp54b, Tmcc1, 2810021J22Rik, Vrk3, Eipr1, Mmp8, Itgb2, Anapc7, Tbx6, Tubb6, Samsn1, Ptk2, Pold4, Ywhaz, Stard9, Bax, Napsa, Ercc8, D10Ertd494e, Ldlr, Hnrnpc, Ubox5,
Gpt2, Tcta, Kti12, Ptpn22, Tmem109, Rcan3, Tnfaip3, Agt, Kat5, Dhx15, Tac4, Npm1, Ypel5, Cbfb, Trim59, Dennd2b, Slc16a10, Bag5, Set, Fam177a2, Ppp1r15b, Lss, Usp7, Glo1, Eml5,
Chd1, Pals1, Espl1, Gnpnat1, Rrp1b, AW551743, Glt8d1, BM205229, Bora, Mrpl11, Spry1, Ap3s2, Get3, Ccr5, Narf, Gtf3a, BB107628, BB160773, Setdb1, BE980173, Rtn3, Btk, Rit1, Magohb, Shmt1,
Nlrc5, E2f8, Tzmp1, Rsad1, Igh-VJ558, Capn15, Zfp267, Napa, Trim30a, Sde2, Gpnmb, Atf3, Hmga2, Trmt10a, Mrpl24, Nle1, BQ031062, Pgk1, Slc6a4, Zbed4, 1444203_AT, Mcf2l, Lrrc75a, Cdc42ep2, Ppp6r1,
Tapbp, Scyl3, Fam162a, Bcl2a1d, Abhd5, Srgap2, Tmem106a, Mef2a, Grm1, Tm7sf3, Stim1, Ttl, Ctr9, Alg10, 5830426K05Rik, Anp32a, Ipo5, Krr1, Srgap3, Stx12, Rita1, Ociad2, BB541236, Nr2c2ap, Lpgat1,
Stx17, Gatd1, Rgs1, Cd68, Tubb2a-ps2, Smim15, Vcf2, Lst1, Gng12, Zc3h4, Nfia, Naglu, Tysnd1, Cdk2, Map4k1, Depdc5, Vcan, Slc68a1, Cipc, Senp6, Slain2, Knstrn, AV024133, Dlgap4, BM241461,
Htra2, Arl6ip1, Arl8a, Kras, Wsb2, Mvk, Wdr33, BF017016, BB450769, Trim28, Grn, Rnf125, Fap, Fryl, GM20253, Gpr176, Syde2, Pfkfb4, Spns1, Smarcad1, Bid, Hck, BG067883, Srd5a3, Spout1,
Hddc2, Cdc42ep3, Ubl4a, Tuba3b, Slc20a2, Nagk, Sgta, Nup153, Mertk, Ecm1, Des, Prkcb, Plcb1, Prrg2, Tpr, Rhno1, Dedd, Pkmyt1, Prkca, Fut8, Snhg4, Pafah2, Cd244a, BB204425, BG074145,
Oma1, Ddx18, BI500023, BB130018, A630038E17Rik, Tex52, Ptprj, Rnf152, Crkl, Bmyc, Vars1, Tle6, Ccny, 5830434F19Rik, 9130004J05Rik, Naxd, Urb2, Dnase2a, Ormdl3, C1qc, BM223619, Tcf7l1, Elavl2, Tmem186, Pitrm1,
Prmt2ip, Slc25a13, Ilk, AW455994, BB725729, 2600001M11Rik, BE948264, Gm12191, BB539454, Rangrf, Nudcd2, Tomm34, Iqgap2, Thoc2l, Ipo13, Mrps10, Klra17, BM941366, Akr1c12, Gnptg, Jag2, Ly6a, Spty2d1, AU015892, Mrps23,
Mapkapk3, Gm16740, Tsen34, Svip, Reln, Abcc1, Bri3bp, Plxnc1, Ctsz, Mbnl2, Atp11b, Timp3, Capn3, Dtymk, AU040320, Pgls, Fez2, Eif1ax, Mpdu1, Abcb10, Zscan26, Ywhab, Zfp617, Rala, Snx30,
B830007D08Rik, Pbx1, Eif3e, Ercc6, Mad2l1bp, Pcnx3, Ddah1, Mbp, AW121800, Mfap3, Serinc2, Casp2, AV059466, Rcc1, Cdc20b, Krtcap2, Fsaf1, Ipo7, Tlk2, BB263909, Fuca2, AW123022, Dpp7, Snx33, Mtmr4,
D19Ertd200e, Pla2g12a, Sh3pxd2b, Atad3a, F11r, Pitpnm1, Zfand3, Aak1, Zfand2a, Itgb5, Mtmr6, Vav2, Cln5, Dnah11, Cxcl10, Srprb, Rpn1, Snf8, Ms4a6d, Rai1, Fbxo22, Ddx20, Rpl7l1, Heatr1, Ndufab1,
Epb41l2, Arhgap15, Brpf1, Nbas, Slc9a1, Prdx4, Idh1, Tor1b, Ttc39b, Mfng, Nudt4, Actr1a, Cirbp, Ifngr2, Dcps, Atg4d, Gpr137b, Camk2d, Cntn3, Nckap5, Gpr137, Pip5k1a, Osgepl1, Adipor2, Fam20c,
Selplg, Isg20, Gpr146, Stap1, Cnn2, Mapk6, Bcl7a, Ostm1, Svbp, Abhd12, Klhl24, Ubr4, Ankrd35, Hspa9, BE852843, Capzb, Npepl1, BC018507, Gna13, Exd2, Cnnm3, Snai3, Kit, 5430427M07Rik, B330016D10Rik,
Zkscan17, Msh2, Gabrg3, Spp1, Gm20605, Ctdspl2, Zbtb14, AW553541, Ppp2r5a, Ncoa7, Zbtb44, BG070419, Eif3g, Cfap90, Colgalt1, Ube2b, Wdr48, Med13l, BM219492, Mettl17, App, GM14548, Ppp3ca, BC030336, Hmgxb3,
Bcor, Sars1, Pick1, Prepl, C230098O21Rik, Etnk1, Vasp, H2ac19, Idi1, Nsa2, Arhgap30, Lamtor2, BB198440, Gulp1, Apobr, Irf2, Eif4ebp1, Armc10, 4930566F21Rik, Paip2b, Sbno2, Smarca4, Tmem140, Dennd4c, E2f2,
Cpsf4, Cdk2ap2, Rasgef1b, Wapl, BC080696, Xaf1, Msrb1, Ppif, Nck1, Mier1, Snhg1, Irf8, Pts, Armcx1, Sdc3, Tns3, Pum3, Ric1, Abhd11, Qtman, Pepd, D17H6S56E-5, Lysmd3, Syvn1, Ifit2,
Mob2, Ube2g1, Rps29, Mthfd2, Snx15, Fosb, Cdh1, Samd9l, Polr1c, Ublcp1, Pcsk1n, LOC106740, Pmepa1, Kctd3, Cavin2, Khdrbs3, Il16, Nup58, Exosc8, Zcchc8, Srpk3, Taldo1, Hpse, Tes, Rnf220,
Pdgfb, Slc37a1, Mapk8, Pik3cg, Prkab2, Tipin, Ets1, Id2, Ncf1, BM114723, BM200586, Psg17, Alyref, Zfp239, Lgals3bp, Sh3bgrl, Pik3r2, Ndfip1, Chchd2l2, Sh2b3, 6330582A15Rik, Mcm3ap, Acss2, H13, Pi4kb,
Mpc1, Rrbp1, C8g, Tmem223, Emp1, Mavs, AU019559, Diaph2, Cntln, Syt6, Gadd45g, Kcnq1ot1, BB498693, Mpp1, Smarcc2, Slc35c1, Cadm1, Unc50, Rasl10a, BB309408, BM199710, Hcls1, Clspn, Cdk9, Fermt3,
Dapk2, Nadk, Spo11, Syncrip, Sec23b, Ffar2, Gsta13, Nrp1, Vrk2, Bpnt2, S1pr2, Yrdc, Camkk1, Ccl3, Herpud2, Mlst8, D5Ertd301e, Cct5, Ppp1r3e, 2610034E01Rik, Irak3, Ptk2b, Gcnt1, Capg, Nop56,
Rora, Chpf, Unc93b1, Idh3b, Mir142, Piga, Fnbp4, Timp2, Ica1, Eef1b2, Ccdc88a, Cyp11a1, Nedd4, Peds1, Wrn, Arfgap3, Fnip2, Rasd1, AI506321, Ccng2, D8Ertd738e, Syt13, BC094435, Ino80e, Use1,
Man1a, Sacm1l, Rars1, Ostc, 4833414E09Rik, Psmd13, Prdx2, Ttll1, Slc6a3, Bcat1, Pa2g4, Ppbp, Hjv, Card19, Ube2d3, Stxbp1, Lrp8, Kitl, Tgif2, Vrk1, Stx7, Nsd1, Ext2, BB273207, Psmb9,
Snhg11, Prune1, Slc25a46, Dyrk2, Esam, Rsad2, Purb, Fam20b, Galnt2, Cep131, Tab2, Rwdd4a, Rps7, Arhgap31, Steep1, Slc6a13, BB212045, Shank3, Cat, Plpp7, Gbp7, Gadd45gip1, Eif5, Ifrd2, Slc14a2,
Blnk, Tent5c, Cpsf6, Golga7, Mettl13, Lcn2, Pot1b, Il18rap, 4930519L02Rik, Nrp2, Ubap2l, Ctdspl, BG069382, 2410002F23Rik, Ahcyl1, Ppp1r15a, Sub1, 1110059G02Rik, Srsf6, Ccl7, Marveld1, Max, Pdcd4, Sltm, Rif1,
Tmub2, Antkmt, Spg11, Csf1, AI837181, Crbn, Hsp90ab1, Grb2, Tdp1, Vav3, Sel1l, Thg1l, Psme2, Sar1a, Incenp, BQ268415, Slc7a6, Cnn3, Slc25a37, Cd5l, Add3, Clec4e, A430061O12Rik, Acot10, 6430537I21Rik,
Dsn1, Lgalsl, Coro1b, Casp4, Arl4a, Cyp4f16, Zfp746, Afap1l1, Cul1, Csnk2a2, Rbp1, Mprip, Psph, Ptrh2, Pank2, LOC552906, Nek6, Polr2h, Insr, Ncoa1, Mgst3, Itm2a, Mrps34, Usp34, Myo5a,
A930003A15Rik, Atf5, Epor, BB222968, Exosc1, Nvl, Ttc9c, Ptgr1, Kcnj5, Cstb, Rbck1, LOC100504676, Mllt6, Il18, Tuba4a, Psmb3, Srcap, Nop2, Nucks1, A730089K16Rik, Tbc1d10c, Kri1, Dpy30, Plekho2, BM220862,
Plcg1, LOC100504837, Morf4l1, Mbd5, Ntaq1, Polr3h, Dpy19l1, Nub1, Ypel2, Tdrd7, Zbtb10, Ahctf1, Gga3, Mcm3, Hspa4, Chd5, Fbxo2, Mcm10, Tspan31, Bclaf1, Slc11a1, H1f0, Nop14, Gns, Mtss1,
Trim24, Pdk1, Nudt21, Pet100, Sord, Xdh, Ca2, Tango2, Cdk19, Smarcd1, Tshz1, Slc30a9, E430024C06RIK, Mtmr9, Plaa, Thoc2, Dctn2, Tbc1d4, Ptpn6, Rab9, St3gal6, Ddx1, Scamp5, Clec4g, BB627097, Plekhm3,
Csnk2a1, Rab11a, Taf5, Nfkb1, AU015438, Eif3a, BM234411, Abcd3, Plcxd2, Paox, Slc15a3, Lpcat3, Lman1, Ppp1r12a, Wdr6, Nav1, Ugcg, Tacc2, 6720477C19Rik, Irak2, Tceal8, Tmx1, Prim1, BB357126, Elavl1,
3110035C09Rik, Rnf216, Frmd4a, AI314180, LOC100045848, Jpx, Ptgs1, Primpol, Calr, Syne1, Dnajc4, Rnf169, Zfp800, Depdc1b, Cdv3, Dab2, Mknk2, Cdk13, Serinc3, Coro1c, Slc45a4, 1700025G04Rik, Gpx3, Iqsec2, Gucy1b1,
Tspan18, Nup37, Pds5b, Nudt6, AI447881, BB204535, Colec11, Ppm1h, Tmcc2, D9Ertd26e, Rfx7, Wdr47, Unk, Nup50, Bex1, Tmed7, Isca1, Cask, Luc7l2, Eif2ak2, Dennd1b, H4c8, Zfp451, Evc2, Grina,
Snord47, Cdk17, Zfp874a, AK018340, Taf10, BF461324, Slc4a1, Myb, Gm2710, Gng10, Sdf4, B230217C12Rik, Ncstn, Slco4a1, Spry2, BG072151, Tomm20, Slc25a12, Cxcl16, Slk, Cep44, Mcm4, Cnp, Dipk2a, Card10,
Smap2, AI642124, Gtpbp4, Adh5, Dennd2c, Cars1, Clcn3, Pstk, Grb10, Kifc3, Cherp, Arhgef7, AW545941, Abcb6, Mafb, Msn, Qtrt1, 1700048F04Rik, Ids, Ccdc50, Slamf1, Pls1, Emilin2, Sgo1, LOC100503888,
Dtl, Tnik, Ppp4c, Cdc25a, Crls1, Mtss2, Ripk3, Rab10os, Trim21, Zfp462, BG065620, Sdc4, Gm20199, Ttc3, Nab2, Igtp, H3c4, Rap1gap2, Prxl2c, Gucy1a1, Tob1, Zfand5, Il1b, Lin7c, Tgm2,
Rnf181, Eif4b, Cdhr4, Clca2, Ppp3cb, Pla2g7, Bach2, Spaca9, Mff, Creb1, Psmg3, Cd226, Ankrd26, Taok3, Ppt1, Srm, Rtn4, Dlc1, Odf2, Tmem40, Trim2, Pstpip1, Usp2, Tecpr2, BB183674,
Purg, Klhdc3, Fbxl17, Abcg1, Csnk1e, Rab7b, Ehd4, BM221751, P2ry6, Atosb, Rbm18, BB016212, Suz12, Dnajc13, Usp54, Ppp1r12b, Myadm, Nr4a1, Cers4, Myo18a, Mthfr, Ovol1, Pdlim7, Gpbp1, Pias2,
Rnf20, Prrt4, Nckap1, Tapbpl, AI550170, Atp8b2, Etv3, Elmo1, Cdan1, Uqcc5, BC088983, Ncf4, Pdf, Gar1, Pyroxd1, Rpl36a, D15Wsu126e, Cdkn1a, Zfta, Sppl3, Snhg7, Dgkh, Ppm1f, B230307C23Rik, Kansl1,
Pfkl, Ube2i, Gatc, Hnrnpll, Selenow, Akr1c13, Psmd12, Pisd-ps3, Utp3, Tsc22d1, C79468, 1700030K09Rik, Kif11, Phf21a, D13Ertd787e, Serpinb9b, Znfx1, Tbl1x, Pam, Rnf144b, Tcirg1, Ctbp2, Soat1, Arpc1a, Ralgps1,
Ak1, Pltp, Mpo, Aplp2, Ift52, Scaf11, Arf2, Mmp9, Nipsnap1, Gba2, Gm5526, Pycr1, Pabpc4, Tepsin, Ran, 6820408C15Rik, Sh2b2, Fhod1, Mettl8, Zbtb25, Or11h4, Tg, Oas1a, Polr1b, Rpa2, Lgals1,
Ap5s1, Ptpmt1, D530037H12Rik, Zeb2, Gpcpd1, Naa50, Cela1, Ccn3, Zfp318, Pde10a, Pxn, Ralb, Samd14, AV307016, Dbi, Pdcl3, BB327279, Edc3, Plk2, Cdca4, Gm3227, Fcgr2b, Ybx3, Ube3a, Glrx,
Igbp1, Mtfr1, Dctd, Rasa3, Sft2d2, Nolc1, Elp4, Vangl2, A630023P12Rik, Dnajc2, Srebf1, Add1, Rere, Gas2l1, Cenpf, Klf9, Tsen54, Socs7, Rest, Snrpg, Gm10128, Adgrg5, 4931403M11Rik, Socs3, Nipa1, 5830411K21RIK,
Plk1, Cds2, Il1bos, Mtap, Rpl36, Atrx, Ifi211, Gm2629, Glg1, Cap2, Snrnp25, Slco2b1, Lig3, BE957315, Ncapg, Myh9, Azi2, Smtn, Lars2, Slc9a6, Arrb2, Plxna2, Hspd1, Usp9x, Gde1,
AV352204, Shisa5, BB203232, BB055966, Zcchc24, Helz2, Iqgap1, Nutf2, Slitrk5, 1449877_S_AT, Cox10, Map2k7, Carm1, Mapk1, Mki67, Aif1, Dnm1l, 2010320M18Rik, BF465171, Ticam1, Ehd1, Ppp1r3d, Nbdy, Rapgef3, Pias3,
Rcc2, Abhd18, Pcbp3, Kctd10, Gbp10, H3c14, Trim26, Ndufc1, ADSS, Ndufs5, Apol8, C5ar1, Asrgl1, Slfn8, Snx12, LTO1, Luc7l3, Zfp551, Mgll, Ltb4r2, Zfp932, 1455773_AT, Klf4, Gyg1, Exosc5,
Yif1b, Pitpnb, Klhl28, AI785329, Fam111a, Nufip1, Chrnb2, Usf2, Sgms1, BB084593, Nrarp, Cox4i1, Ppfia1, Resf1, Hnrnpdl, Ly6e, Ints11, AU020206, Irgm2, Metap2, 4930518C04Rik, BF661023, Rfc2, Tsc22d4, H2ax,
Rprd2, Oxct1, Gm9895, Pdpr, Ube2j1, Kdm6b, Seh1l, Rfc3, Stk3, Sdccag8, Ccnb1, AW050198, Parp1, Mbd6, Als2cl, BI738328, Edem1, Srpk2, Sypl1, Rab13, Itfg2, Myo1f, Gls, Gbp2, Lrp12,
BB660139, Slc44a2, Amotl2, Bmf, Ppp4r3b, Taf1a, Alkbh5, Prpf38a, Rexo5, Rab30, Lrpap1, Lrrc71, Kpnb1, Ppp1r2, Zup1, Large1, Ensa, Cop1, Gmfg, Adam8, Sh3d19, Sec13, Snhg3, Hipk2, Rc3h2,
Npc2, Ltb4r1, Appl1, 2610528J11Rik, Trp53inp2, Adamtsl1, Slc19a1, Ggta1, Agpat2, Unc13d, Pdzk1ip1, Limd1, Gvin1, Hsp90b1, Xpo4, Mri1, BC004004, Pnp2, Grpel2, Atp6v0b, Snx13, Ahsa1, Mrps30, Clic4, Snhg12,
BM230572, Stard4, Btbd2, Preb, Anln, Traf5, Map1lc3a, Tmsb10, BB005980, 2310058N22Rik, Commd8, Paxbp1, Gab1, Mt1, AF251705, Mrps5, Gin1, Gchfr, Ankle2, Nsun2, Fibp, Slpi, BB521597, Marchf3, Ubash3a,
Fdps, 3110040M04Rik, Ap2s1, Serpinc1, BB723867, Ccr2, Wwp1, Chd8, Abcc5, Fubp1, Vwa8, Zswim6, Sf3a2, Pan3, Capn2, Malsu1, Trappc2, Sin3b, Sdhaf1, Mms19, Ctla2b, Eprs1, Dpt, Qsox1, Zwint,
Rhob, BM249454, Hic2, Chic2, Nlgn2, Ash1l, Cma1, 1436357_AT, Fars2, Snhg8, Eif4h, Ifitm1, Fbxw17, Glrx3, Smim14, Reno1, P3h1, B4galt6, Nhsl3, Poc1b, Cd52, Pxdc1, Lifr, Efemp2, Stk40,
Atxn10, Abracl, Pja1, Ccm2l, Cish, Ptges3, Dnajc11, Irgm1, Stx3, Zc3hav1, Strap, Smox, Psmg4, Tfg, Sin3a, Slc25a39, BM243903, Cdk5rap1, Tmem170b, Numa1, Eml3, Ikzf1, Gm19544, St6galnac4, Coro2a,
Mtf1, Cand1, Ptp4a3, Tubb3, Pisd, Pip4k2a, Rab5c, Skil, Sqor, Brk1, Fyco1, AI646399, Rdx, Stfa2l1, Phgdh, Rpl21, Fra10ac1, 1700092E16Rik, Ccng1, Nipal3, Ppp1r35, Auts2, Reep3, BQ265914, Serpinb6e,
Pex12, Tead2, Rpe, BC028528, Myl12b, Chrac1, Synpo2, Vps25, Ppm1j, Pros1, Gm11691, Csf1r, Adora2b, Qng1, Cox6a2, Rnf114, Pgm1, Tbc1d7, Gnb5, Calm3, Jak2, Sigirr, Lpxn, Sppl2a, H60a,
Pigq, Adcy7, Exoc4, Pex39, Surf4, BB232473, Elk4, Hexim1, Krit1, G6pc3, Npy, Yars1, Nat10, Lsg1, Arl5b, LOC100504423, Ceacam2, Drc8, Smim5, Rab12, Sertad3, Kif1b, Perp, Lce1c, Cybb,
Ehmt2, Phf20, Comt, Nupr1, Gskip, Mmrn1, Nucb2, GM19420, Ccl9, Qki, AI956758, Mau2, Smg9, Exoc6, Synj2bp, Tspoap1, Zfp871, Gigyf2, Mob3c, Cyb5a, Acta1, Gp9, AW121365, Gys1, Frmd5,
Paics, BC100530, Nkrf, Xpnpep1, Tcea1, Mbnl3, Zfp277, STXBP3A, GM20245, Gm10335, Kcnf1, Prss2, BG976607, Vcpkmt, Hmgn1, Sucla2, Psme4, Tpk1, Lemd1, BB667542, Srrm1, B230214O09Rik, LOC677008, Cttn, Arrb1,
Uprt, Tsc22d3, Kctd7, Vegfc, Cib1, Mrps26, Sgpl1, Tmtc2, Ddi2, Cpne1, Gvin5, Vps13a, Cyp51, A430005L14Rik, Ifitm6, Tbxas1, Arih2, Cramp1, Sh3gl1, Rhobtb3, Syt11, Nfkbia, Mgrn1, Commd4, Iqce,
Adprh, Kansl3, H2ac23, Stoml2, Rgl2, Mtus2, BG067824, Cspp1, Amd1, Dph6, Tmt1a3, 4930466I24Rik, Ca13, Irf2bp1, Rnf135, Tmed3, Tgfbi, BB388544, Acod1, Washc1, Rint1, Slc12a2, Spred1, Fam171a1, Rngtt,
Tmem63a, Cmss1, Rnps1, Eif5a, Psmd4, Rbbp4, Ntan1, Txn2, Nop10, Birc3, Stradb, Ccdc157, Glul, Nqo1, Cap1, Ldb1, Kif5b, Tsr2, Cdkn1c, Ccn4, Smim3, Rbm41, Arel1, Parp14, Agl,
Mtdh, Hapstr1, Pten, Arl2bp, Ube2c, Twf1, Cep43, Dpf3, Hacd4, 2610319H10Rik, Plp1, Psma8, Afp, BM121907, Eeig2, Cmtm6, Gfer, Rnf2, Fbxl20, Marchf2, Gsn, Rhot1, BB031367, Ttc33, Tada2b,
Pex26, Zfp281, Anp32b, Prmt5, Hbs1l, Cflar, Kansl2, Nktr, Prdx3, Prcp, Rmnd5b, Lat2, Arid2, Glrp1, Tgfbr1, Spsb2, Dusp2, Plp2, AW209055, Rab40c, Erp44, Spag5, Pskh1, Pitpnc1, Aimp2,
Fam216a, 9530006C21Rik, Ube4b, BF466475, Stard3nl, Prdx5, Vps36, Gm19313, BG060557, Rbsn, Pgm2, Rab37, Nlk, 5830456J23Rik, Zbtb46, Gas2l3, Parm1, BB472891, Tnrc18, Ckb, Aftph, Rnf213, Mpv17, Asb1, Usp4,
Dhx29, Mettl22, Ndufv1, Cdc40, Strbp, Plekha2, Lgmn, Efhd2, Senp5, Iqcf5, Mmp12, Suco, Ap2a2, Isg15, Rnh1, BB210666, BB476471, Rnf26, Dusp23, 3110035G12Rik, Slc48a1, Rps8, Rpf1, Gart, BB078294,
Rbm10, Cdca2, Mest, Cebpa, Nlrx1, BM239932, Usp15, Chl1, Rps18, Il6st, 2810427A07Rik, Slc4a2, Sort1, Ctss, Qpct, Gnl3, Pdrg1, Cnot1, Junb, Sdha, Itgb3, Kdm5d, BB526046, Sec61g, Crebrf,
Neurl1a, Micu2, Themis2, Mob3a, Gm20342, AV341977, Rbbp5, Cracdl, Nrip1, Bnip3, Alox12, Aacs, Atp1a1, Xab2, Fam3c, Snhg10, Kmt5a, Lancl1, Sc5d, Neb, Prtn3, Foxp1, Tmod3, Tomm5, Stat1,
Homer2, Cpd, Rras, Carmil1, Atp5pb, Ablim1, H2bc4, GM3601, Ago2, Ccdc163, BE852133, Rmc1, Anpep, Smad4, Haus2, Dctn3, Coq2, Irf2bp2, Pgd, Nqo2, Cyp4v3, Prkci, Slc35a1, Rnf185, Nsdhl, Mapk14,
Kif2a, Ly6g6c, Ccdc40, Tdg, S100a11, Rbbp7, Gm4076, Herc6, Xtbd1, Bcl2l11, 1700065D16Rik, Ankrd33b, Agpat1, Vps35l, Rpn2, Loxl3, Ubap1, Trub2, Rap2a, Polrmt, Ppp2ca, Rps17, Ikzf2, Icam1, Ebp,
Nfkbiz, 4932702M13Rik, BB469696, Numb, BM218716, Fosl2, Parp9, Atp6v1b2, Denr, Oat, Dhx32, Vldlr, Pacc1, Timcc, Evl, Bik, Nsmce4a, BI499978, Crim1, Dstn, Panct1, Foxo3, Slc25a33, Suds3, Tspan6,
Pde5a, Crtap, Bckdha, Bnip2, Atp5me, BC056474, Hdc, Mxd4, Ifi27, Map2k2, Stau2, Gm6936, Dars2, Mrpl23, Lonp1, 2300009A05Rik, Rpl15, Stk24, Micall2, Coa3, Cd151, Tmed10, Spint2, Pik3r5, Map3k7,
Slc7a1, Slc7a2, Slc7a3, Nlrp9a, Trp53, Hspa1b, Rbbp6, Adar, Usp48, Rnf44, Gba1, Rps27l, Gstm5, Eif4g1, Helb, Eif2ak1, Pbx3, Zfp830, Ywhag, Hsdl2, Scpep1, Snca, Alox5ap, Ppp1r9a, Cd99, Coq9, Scfd1,
Tnfrsf21, Pi4ka, Ube2v1, Clic5, Tmem245, C80889, Sla2, Elp3, Xpc, Fbxo45, Selenop, Tut4, A530088E08Rik, Ptpro, Cd164, Gp1bb, G3bp1, Vcp, Zkscan8, Bend4, Dock10, Asxl1, Arsk, Nudt19, Smarce1,
Hbegf, Atp6v1h, Tfe3, Rps21, Pak1ip1, Cbx5, Abhd13, AK017255, Wdr82, Nr2f6, Osgep, Trim11, Scrn1, Rap1gap, BE980601, BB208422, Nip7, Ndnf, Ifih1, Slc66a3, Diaph1, Cyp4f18, Pafah1b1, Atp7a, Ints4,
Art4, Dok1, Dclre1a, Borcs6, Zfand4, Sfpq, Ucp2, Tfec, Slc25a51, Ryk, D1Ertd646e, Cers6, Ubac1, Nelfa, Kcnj11, Ubxn6, Pum2, Mmp19, BM121819, Sec14l1, Dnaja4, Trak1, Gpsm3, BG064109, Arpp19, Cd34,
BB468038, Pcnp, Camp, Man1a2, Galk1, G6pdx, Ctps2, Rbm39, Dzip1, Csta2, Cct2, Eif4g2, Ubr5, Cda, Bcl2l15, Eloa, Galc, Gla, Atp8a1, Phactr2, Tnni3, Cited2, Rpl37rt, Casp1, Kif21b,
Rtn4r, Trim37, Imp4, Smpd1, Dph5, Asprv1, Clec4a2, 2900026A02Rik, Lrrc59, Mettl23, Fam120c, Ubald2, Sec11c, AV336852, Gtf2e2, Hsd11b1, Caprin1, Mapre1, Cdyl, Tcf3, Selenbp1, Slc43a2, Ankrd28, Zc3h15, Dcph1,
Gapvd1, BI180797, Ppp6c, Lyst, Laptm5, Plekho1, Cbfa2t3, Srpk1, C3ar1, Rfng, Ltbp1, Greb1, Rspo3, Cav2, Mgat5, Nup62, Psrc1, Atrip, 4930425K24Rik, Rad18, BE979587, Ubn2, Crebzf, Stub1, Cass4,
Barhl1, Cnbp, 5830440H09Rik, Cpeb4, Pwwp2b, Ss18, Pals2, Ppp5c, Txndc9, Smyd5, Wasl, Akr1c18, Lrpprc, Ell2, Chd4, Hs2st1, Tubd1, Eva1b, Nherf1, Mov10, Igf2r, Ifit1bl1, Pla2g10, Arhgef18, Vps35,
Anapc15, Ctsa, Smc6, Sec24d, Serpini1, Eif4a3, Arnt, BB251023, Csnk1d, BB662083, Rap2b, Ddx60, Dcaf4, Ccdc77, Man2a2, Trappc13, Impdh2, Map7d1, Rasgrf2, Atp6v0d2, 1110038B12Rik, Cmtm7, Trim30d, Dtx1, Csn1s2a,
GM19773

Gene list: gata1 15860665 megakaryocytes lof mouse gpl1261 gds1245
Study: GDS1245
